Gene list: CPC009 A549 6H-BRD-K28366633-10.0
Species: Homo sapiens
Database: Enrichr library LINCS L1000 Chem Pert
Set type: genes differentially expressed after treatment with a drug or compound
Resource: https://clue.io/

Up-regulated or higher (85):
- C5 (complement C5)
- MAIP1 (matrix AAA peptidase interacting protein 1)
- UBE2C (ubiquitin conjugating enzyme E2 C)
- AMACR (alpha-methylacyl-CoA racemase)
- BAP1 (BRCA1 associated deubiquitinase 1)
- MNAT1 (MNAT1 component of CDK activating kinase)
- ISYNA1 (inositol-3-phosphate synthase 1)
- ALDOC (aldolase, fructose-bisphosphate C)
- PHGDH (phosphoglycerate dehydrogenase)
- CCHCR1 (coiled-coil alpha-helical rod protein 1)
- CSF2RA (colony stimulating factor 2 receptor subunit alpha)
- REG1CP (regenerating family member 1 gamma, pseudogene)
- HSPH1 (heat shock protein family H (Hsp110) member 1)
- MELK (maternal embryonic leucine zipper kinase)
- NPEPL1 (aminopeptidase like 1)
- CD4 (CD4 molecule)
- CCL25 (C-C motif chemokine ligand 25)
- HEMK1 (HemK methyltransferase 1, mitochondrial release factors N(5)-glutamine)
- BMP8B (bone morphogenetic protein 8b)
- APEH (acylaminoacyl-peptide hydrolase)
- EOLA1 (endothelium and lymphocyte associated ASCH domain 1)
- C2CD5 (C2 calcium dependent domain containing 5)
- BSPRY (B-box and SPRY domain containing)
- REEP4 (receptor accessory protein 4)
- AP3S2 (adaptor related protein complex 3 subunit sigma 2)
- CCR3 (C-C motif chemokine receptor 3)
- PTBP2 (polypyrimidine tract binding protein 2)
- CENPC (centromere protein C)
- RNH1 (ribonuclease/angiogenin inhibitor 1)
- AAK1 (AP2 associated kinase 1)
- DICER1 (dicer 1, ribonuclease III)
- HLF (HLF transcription factor, PAR bZIP family member)
- CCDC25 (coiled-coil domain containing 25)
- ARHGAP35 (Rho GTPase activating protein 35)
- CASP6 (caspase 6)
- GFI1 (growth factor independent 1 transcriptional repressor)
- VWA7 (von Willebrand factor A domain containing 7)
- HNF4G (hepatocyte nuclear factor 4 gamma)
- NPRL3 (NPR3 like, GATOR1 complex subunit)
- GOLGA2 (golgin A2)
- CD40 (CD40 molecule)
- AP2S1 (adaptor related protein complex 2 subunit sigma 1)
- AKAP8L (A-kinase anchoring protein 8 like)
- ISL1 (ISL LIM homeobox 1)
- HSP90B1 (heat shock protein 90 beta family member 1)
- JPT2 (Jupiter microtubule associated homolog 2)
- NREP (neuronal regeneration related protein)
- CDH3 (cadherin 3)
- FOXC2 (forkhead box C2)
- GPR22 (G protein-coupled receptor 22)
- DCTN5 (dynactin subunit 5)
- ZNF586 (zinc finger protein 586)
- DNTTIP2 (deoxynucleotidyltransferase terminal interacting protein 2)
- CSHL1 (chorionic somatomammotropin hormone like 1)
- FBXL12 (F-box and leucine rich repeat protein 12)
- SLC27A3 (solute carrier family 27 member 3)
- TAF4 (TATA-box binding protein associated factor 4)
- TRIM13 (tripartite motif containing 13)
- CPA4 (carboxypeptidase A4)
- ERG (ETS transcription factor ERG)
- DDX28 (DEAD-box helicase 28)
- CDV3 (CDV3 homolog)
- CHIT1 (chitinase 1)
- BTN3A3 (butyrophilin subfamily 3 member A3)
- ADH5 (alcohol dehydrogenase 5 (class III), chi polypeptide)
- FNBP1 (formin binding protein 1)
- PKIG (cAMP-dependent protein kinase inhibitor gamma)
- CD3G (CD3 gamma subunit of T-cell receptor complex)
- MPC2 (mitochondrial pyruvate carrier 2)
- ADO (2-aminoethanethiol dioxygenase)
- PPARG (peroxisome proliferator activated receptor gamma)
- STIMATE (STIM activating enhancer)
- GLRA3 (glycine receptor alpha 3)
- BOP1 (BOP1 ribosomal biogenesis factor)
- SOS2 (SOS Ras/Rho guanine nucleotide exchange factor 2)
- CALU (calumenin)
- ASRGL1 (asparaginase and isoaspartyl peptidase 1)
- ATP6V1E1 (ATPase H+ transporting V1 subunit E1)
- GPX3 (glutathione peroxidase 3)
- IGHM (immunoglobulin heavy constant mu)
- ADAM10 (ADAM metallopeptidase domain 10)
- PTK2B (protein tyrosine kinase 2 beta)
- CYP2J2 (cytochrome P450 family 2 subfamily J member 2)
- DECR1 (2,4-dienoyl-CoA reductase 1)
- CDC27 (cell division cycle 27)

Down-regulated or lower (31):
ISG20L2 ACSBG1 APMAP ACSL1 ALPL GTF2E2 PTPRC ADCY9 CNIH1 HLA-DMA KLK13 ESRRA HCN2 PRL RRN3 TMEM230 MPP3 RPS16 LINC01565 XBP1 LMX1B COPS7B IARS2 BCAT1 MTCL1
BAD AKTIP B3GALT1 TMCO1 HINT1 STAT5B
